MTOR CPC006 PC3 24H:BRD-K67566344-001-01-8:10
Homo sapiens, KEA3, L1000FWD kinase drug targets library

Content: genes that change under drugs that target the kinase (L1000)

Genes (463):
GPRC5A, AOC1, OAT, SOX9, CSTA, AHNAK, TMSB15A, NEDD4L, CCN1, FN1, IL17RB, HSP90AA1, GATAD2A, RPS6KA1, SLC7A5, SERPINA5, LMO2, IL32, PHLDA2, PKD1P1, SEMA3C, ADAM28, CPS1, AKAP12, SHMT2,
CALML3, FGFR2, GOLM1, PLAGL1, RAPGEF5, GEM, HLA-B, CAV2, LEPR, AGO3, ELK3, ETS2, HK2, FABP1, EPHA3, GGT1, RCAN1, PLA2G4A, CSGALNACT1, CA2, DHRS9, EIF5, LGALS8, SEPTIN10, IL1RN,
DDIT4, PHB2, CYCS, GAS6, SLC2A1, EGLN3, RPS14P3, IFI30, ADK, PRSS23, COL4A2, CHORDC1, DKK1, AREG, TSPAN4, CYP24A1, GADD45B, BRD8, NAMPT, OXTR, RASA4, POLD4, TPSAB1, QPRT, NR1D2,
IGF2BP2, MT1E, SERPINE1, PDGFC, IGFBP7, HSPA6, TMEM158, GARS1, FAM162A, DUSP4, PGK1, SLC75A1, S100A2, PI3, SUCLA2, SQLE, MLLT11, TFPI, AKR1C2, VWF, PPIB, MET, AGFG1, ME1, SVIL,
PPP1R3C, IRS1, SKAP2, PSAT1, PCK2, CDKN2C, KIF20A, UCHL1, MPPED2, DHCR24, TMEM255A, DDX39A, NEDD9, PGD, LYN, FSTL1, PFKFB3, SST, P4HA1, CRKL, NDRG1, SDF2L1, DAPK1, SLC38A2, CAST,
TPM2, PFDN5, LETMD1, IDS, CEACAM6, RTN2, CCN2, WARS1, HNMT, DNAJB6, MAPK6, SSX2IP, GBP1, PIR, GPNMB, SYT17, SLC39A8, P4HA2, EIF3D, CHMP2A, SASH1, MPO, RIT1, DBI, PPL,
CSRP1, NTRK2, VAMP8, ATF3, CYRIB, XPOT, MTERF3, ZW10, PDCD4, KIAA0930, RHOB, TPD52, SLC3A2, BAG6, ALDOC, FADS2, EIF4A2, LUM, TNFRSF11B, OLFM4, PKM, PCDH9, KRT7, ZSCAN18, GFOD1,
TRIB3, NR2F2, FADS1, MKKS, ATP9A, TOMM20, PRKCB, DHCR7, GPX1, CASP2, NFIL3, AGT, RPL31, EIF4EBP1, KRT6B, RRS1, DSP, KRT14, CASP1, FEZ2, DBP, TNS3, ISG15, PTP4A3, TIMP2,
ASPM, CIRBP, COL4A1, AP1S1, HLA-E, DDC, SOCS1, DHRS3, LYPD1, DLK1, TXNIP, HSPG2, HMGCS1, COPS7A, HMOX1, KLK11, CDK5RAP3, SPAG4, EGFR, BHLHE41, DPYSL2, IL1B, SPTBN1, GPR65, ELOVL6,
RUBCNL, TM9SF3, G0S2, CCND1, SYF2, PSMG1, WWP1, NT5E, SPRY1, ARL4C, GATA3, CENPF, MICAL2, PRAME, SLC5A6, SELENOP, PHGDH, AMD1, SH3BGR, CRIM1, MMP1, ST6GALNAC2, PPIF, CCNA1, MAGEA6,
RND3, PMAIP1, STK26, SERPINI1, G6PD, GCLM, AZGP1, HPRT1, TFPI2, RPL22, MYBL2, CITED2, SLC7A11, GCH1, EPYC, LAMA4, EFEMP2, ARID5B, SLC25A32, MYOF, GAS1, NOP53, CCND2, ANKRD10, CD69,
PNP, KRT5, AQP9, LTF, MTHFD2, COCH, HSPA14, UPP1, RPL35A, PTDSS1, TARS1, FDFT1, IL13RA2, NBN, NSA2, SLC2A3, GSTM3, JUN, ODC1, VEGFA, CXCR4, TBC1D8, SH3TC1, MAGEA3, C1QBP,
ISG20, GLA, MMP3, EMP1, TKTL1, FASN, PTPRO, ARL6IP1, NEBL, IDI1, IL7R, GOLGA8A, NTS, MAN1A1, SUCLG2, ENO1, LCP1, NUAK1, IGF1R, P4HTM, UCHL3, NEAT1, CCNG2, GGCT, MYL9,
CALCOCO1, CD59, TNNC1, GAL, FOLR1, NET1, BASP1, RAB13, CBS, POSTN, CTSA, TCF7L2, LONP1, CHMP4A, ATP5MC2, F13A1, RBKS, SMPDL3A, PDLIM5, SPP1, TMEM45A, SERPINA1, CLEC11A, SERPING1, EIF4B,
ITGAE, HMGA2, RCC1, MMP12, DNAJB1, CEBPG, IMPDH2, ERBB2, SCARB1, AMOTL2, INSIG1, AARS1, HAPLN1, GPX2, SDC1, SNN, TMEM100, ABCC3, ARMCX3, MAPKAPK3, NME5, FABP4, APBB2, SCD, HIRA,
GRAMD2B, GYG1, SLC38A1, ALDH1A3, ST13, ASNS, AP2B1, IGBP1, ARPP19, WEE1, CAPN6, STC2, RPL15, F5, CDH6, AACS, CCR2, EBP, LXN, FGFBP1, MARCKS, TFRC, GNAI1, HSPH1, RPL36,
PIK3R1, WNK1, CEACAM1, DLD, MAFF, ETHE1, RPL29, JCHAIN, EPRS1, FUCA1, PRKAR2B, AKR1C3, LSS, BTN3A2, AKR1B10, YBX3, PI4KA, TNFRSF1B, SLC1A1, TIMM17A, TM4SF4, PSCA, HLA-G, BNIP3, S100A4,
AEBP1, SLC4A4, LEFTY1, PTX3, CYTL1, TPP1, MSMO1, VPS28, SPARCL1, SFN, ITGB5, RASGRP1, IFRD1, KRT16, SORL1, PIP4K2A, TNFSF10, MARS1, NQO1, SH3BP4, RPL14, BEX3, AK4, EIF3F, IRS2,
GLRX2, GUCY1A1, ID4, CHST2, YPEL5, ACAT2, PTCH1, EIF3L, EPB41L3, EFEMP1, ADAM10, SLC1A3, SPTSSA
